CERS3
Homo sapiens, CM4AI KOLF21J CRISPRi Gene Perturbation Atlas, Harmonizome

Up-regulated genes (256):
LCT, FMO3, UGT2B7, CCNG2, PTGR3, GPR12, FOXB1, MYO1G, DKK1, MAB21L2, HCAR1, TCAF2, IKBIP, LTF, SYNGR4, FAM81A, CATSPERT, KCNA6, PF4V1, PTDSS2, CXCR2, PSD2, ARL14EPL, VWA7, CIMAP1B,
KAT6A, FAM86B2, GSTT2, FAM25G, CYSRT1, RD3, NPLOC4, BAX, NPPA, PEAK3, XCL1, BSND, LPAR5, SMIM22, OR8A1, TMPRSS6, OPN5, ABCA9, ZNF524, PRSS21, NANOGNB, CXorf58, UPK3B, SLC35G6, ART1,
AKNAD1, OTOF, TH, DXO, GRIN2C, OR9Q1, NT5DC2, CCDC87, PDIA2, OR10A4, B3GNT8, MEIOSIN, ISL1, LHX5, CLCNKA, KIF12, ZNF593, ANGPTL7, CHIT1, HUS1B, MAGEB3, GARRE1, KLLN, EDN2, GRHL3,
SLC30A2, GSTA5, FXYD3, FUNDC2, ACTN4, TUBD1, SCGN, MS4A15, HDGFL2, SYNE3, CCN5, ZNF436, RABGGTA, GOLGA8T, HNF1B, SST, LMX1A, HCRT, PVALEF, VNN1, SOX18, CEBPE, KCNH7, MUC15, RBM24,
ALG5, PCDHGB3, DGAT2L6, SLC5A4, PTPRJ, PLSCR4, EPGN, ACTC1, QRFP, GZMM, NMBR, BCAS1, ZNF883, TM4SF4, CLDN3, TSSK4, TEX48, ABHD15, PCDHA3, HLA-DQA1, FUBP3, PLCD4, IRGM, RSPH4A, STPG3,
LMX1B, ADTRP, ISM2, PLEKHG7, POU2AF1, GRXCR1, MRLN, KDM4E, SOCS2, IGFL4, EXTL1, LITAFD, AGR2, SFTA2, CD52, CLPS, KLRF2, HRH1, SLC22A8, BCL2L15, ARHGAP30, B9D2, KLF2, TEX46, KIF19,
SEMA3E, LAMB4, GPR35, CSTL1, CWC25, PTPN7, AKR7L, CASQ1, TEKT2, TBC1D28, EZHIP, RBP4, CMKLR2, LURAP1L, CNNM1, ODAPH, PRRC2B, NOMO1, GJC1, TEX38, ACTL8, TMED4, CA5A, CD5, ZNF33B,
POPDC2, PMP2, GNG8, KIF1C, C10orf90, AP1S1, ZNF705A, CHRFAM7A, ZNF618, TRAT1, PROB1, CCL5, ZFP36L2, MPP4, FBXL8, OR52E5, PAGE4, PLA2G2A, HIC1, IRF4, MYO16, CCNYL1, ADAMTSL2, PLEKHA8, UBA6,
PLAAT4, H3-5, RCVRN, ADGRE3, ICOSLG, CIITA, FAM9B, CKM, GPR50, SCG2, PLAAT2, TMEM40, HES2, SPOCK2, TBC1D21, ITGB2, ABCB11, MGAM2, SLC35G5, CALD1, BNC1, OLFML1, SEZ6L, NEUROD1, SEC63,
TEKT5, CCDC38, LRRC56, CMTM2, R3HDML, KRABD3, PCYOX1, ZNF99, SIX3, PRSS54, FCER2, CFAP251, MIA, PRSS22, SERPINA5, INSL6, IL6ST, PGF, VTCN1, HBD, SAMD11, TAF1L, BTN1A1, SPINK13, CHRNB2,
SAG, GP1BB, CHCHD5, OAZ3, HSPB9, CHRAC1
